CPC003 VCAP 6H-glimepiride-10.0
Homo sapiens, Enrichr library LINCS L1000 Chem Pert

Set type: genes differentially expressed after treatment with a drug or compound
Resource: https://clue.io/

Up-regulated or higher (18):
- GNL3L (G protein nucleolar 3 like)
- LINC00472 (long independently transcribed non-coding RNA 472)
- SHTN1 (shootin 1)
- SOX4 (SRY-box transcription factor 4)
- VARS1 (valyl-tRNA synthetase 1)
- CALCRL (calcitonin receptor like receptor)
- LEPR (leptin receptor)
- HNRNPA3 (heterogeneous nuclear ribonucleoprotein A3)
- TG (thyroglobulin)
- APOC4 (apolipoprotein C4)
- NRG1 (neuregulin 1)
- RTN3 (reticulon 3)
- NAV2 (neuron navigator 2)
- CD40 (CD40 molecule)
- RASGRF1 (Ras protein specific guanine nucleotide releasing factor 1)
- HTT (huntingtin)
- JUN (Jun proto-oncogene, AP-1 transcription factor subunit)
- PDE4DIP (phosphodiesterase 4D interacting protein)

Down-regulated or lower (30):
ABCC6, APOC1, CCNC, CRYGB, DPF2, DUSP4, EIF1, EPM2A, INO80B, NPEPL1, NUS1P3, OXCT1, PKLR, PLP1, PLSCR2, PLXNB1, PPP1R14B, PRX, RECK, REEP4, RFPL2, RPA1, RREB1, SERPINB13, SLC29A1,
SLC30A10, SPINK2, SRC, STX4, ZNF79
